Organism: Homo sapiens
Source: Harmonizome dataset Tahoe Therapeutics Tahoe 100M Perturbation Atlas
Set type: drug perturbation
Association: gene-drug perturbation associations by differential expression of gene following drug perturbation
Measurement: gene expression by RNA-seq

Increased expression (100):
SCD, NAMPT, VEGFA, MSN, HIVEP2, INSIG1, ELOVL5, PCBP2, MYH9, RPS12, LDLR, CYP51A1, HMGCS1, AKAP12, ACSL3, SPARC, NAV2, SREBF2, FNDC3B, MSMO1, KDM6A, ATP13A3, DCBLD2, SNX9, LCOR,
NOTCH2, ZMIZ1, IDI1, PPARD, SFTPA2, FDPS, ZNF451, USP9X, AFDN, AKT3, TRIO, KCNMA1, STARD4, MYOF, TGM2, FHIP1A, CRY1, CD46, POTEF, MAPK8, RPS17, RBCK1, USP37, DNHD1, SCAF8,
HUWE1, ERBIN, HERC4, IL6ST, TNIP1, RASEF, BIRC6, DNAJB6, SMAD3, NEDD4L, EEF1A1, IGFN1, PTPN1, UVRAG, PALM2AKAP2, B4GALT5, RAB6A, ACSS2, EPB41, NGLY1, SLC41A2, FLOT1, HSD17B12, CERT1, YWHAG,
WDR43, USP12, ABTB2, MAST4, NRIP1, ANXA5, TBL1XR1, DMTF1, PPP1R15A, DSCAM, ANKRD36, SQLE, PANK3, UBE3A, ARFGEF3, ACACA, AMPD3, CDK19, DYRK1A, CCBE1, MATR3, CRIM1, DOCK5, PLPP3, CKAP5

Decreased expression (100):
- VIM (vimentin)
- GAPDH (glyceraldehyde-3-phosphate dehydrogenase)
- HLA-B (major histocompatibility complex, class I, B)
- MARCKS (myristoylated alanine rich protein kinase C substrate)
- IER3 (immediate early response 3)
- HSP90B1 (heat shock protein 90 beta family member 1)
- FN1 (fibronectin 1)
- TPT1 (tumor protein, translationally-controlled 1)
- PGK1 (phosphoglycerate kinase 1)
- FTL (ferritin light chain)
- TMSB10 (thymosin beta 10)
- HSPA5 (heat shock protein family A (Hsp70) member 5)
- PTMA (prothymosin alpha)
- CANX (calnexin)
- IGFBP3 (insulin like growth factor binding protein 3)
- PABPC1 (poly(A) binding protein cytoplasmic 1)
- ANXA2 (annexin A2)
- PNRC1 (proline rich nuclear receptor coactivator 1)
- EXT1 (exostosin glycosyltransferase 1)
- ENO1 (enolase 1)
- RPS24 (ribosomal protein S24)
- STAT1 (signal transducer and activator of transcription 1)
- GLIS3 (GLIS family zinc finger 3)
- ACTG1 (actin gamma 1)
- HLA-E (major histocompatibility complex, class I, E)
- KDM3A (lysine demethylase 3A)
- GPC6 (glypican 6)
- TXNIP (thioredoxin interacting protein)
- RPL35A (ribosomal protein L35a)
- P4HA2 (prolyl 4-hydroxylase subunit alpha 2)
- IFI16 (interferon gamma inducible protein 16)
- PARP14 (poly(ADP-ribose) polymerase family member 14)
- VCL (vinculin)
- COL1A1 (collagen type I alpha 1 chain)
- CALR (calreticulin)
- IFIT3 (interferon induced protein with tetratricopeptide repeats 3)
- LDHA (lactate dehydrogenase A)
- HSP90AB1 (heat shock protein 90 alpha family class B member 1)
- GNAS (GNAS complex locus)
- IFITM3 (interferon induced transmembrane protein 3)
- UBC (ubiquitin C)
- IQCJ-SCHIP1 (IQCJ-SCHIP1 readthrough)
- SERPINE1 (serpin family E member 1)
- RPS6 (ribosomal protein S6)
- EIF2AK2 (eukaryotic translation initiation factor 2 alpha kinase 2)
- ERO1A (endoplasmic reticulum oxidoreductase 1 alpha)
- MKI67 (marker of proliferation Ki-67)
- PLIN2 (perilipin 2)
- AHNAK (AHNAK nucleoprotein)
- WSB1 (WD repeat and SOCS box containing 1)
- RBM39 (RNA binding motif protein 39)
- TMSB4X (thymosin beta 4 X-linked)
- RPL32 (ribosomal protein L32)
- ZMYND8 (zinc finger MYND-type containing 8)
- MT2A (metallothionein 2A)
- LOC112694756 (uncharaterized LOC112694756)
- IMMP2L (inner mitochondrial membrane peptidase subunit 2)
- RPL26 (ribosomal protein L26)
- NUCKS1 (nuclear casein kinase and cyclin dependent kinase substrate 1)
- SFRP1 (secreted frizzled related protein 1)
- RPS8 (ribosomal protein S8)
- DEK (DEK proto-oncogene)
- ARL6IP1 (ARL6 interacting reticulophagy regulator 1)
- TUBB (tubulin beta class I)
- VCAN (versican)
- UBE2E2 (ubiquitin conjugating enzyme E2 E2)
- TPM4 (tropomyosin 4)
- ZNFX1 (zinc finger NFX1-type containing 1)
- CTSD (cathepsin D)
- ABL2 (ABL proto-oncogene 2, non-receptor tyrosine kinase)
- CTSB (cathepsin B)
- VDAC1 (voltage dependent anion channel 1)
- TMEM123 (transmembrane protein 123)
- PLOD2 (procollagen-lysine,2-oxoglutarate 5-dioxygenase 2)
- RNF213 (ring finger protein 213)
- CLIC4 (CLIC family member 4)
- EIF4A1 (eukaryotic translation initiation factor 4A1)
- NAV1 (neuron navigator 1)
- SQSTM1 (sequestosome 1)
- RPS13 (ribosomal protein S13)
- RPLP1 (ribosomal protein lateral stalk subunit P1)
- IFITM1 (interferon induced transmembrane protein 1)
- LOC102724023 (glutamine amidotransferase class 1 domain containing 3B)
- MORF4L2 (mortality factor 4 like 2)
- TOP2A (DNA topoisomerase II alpha)
- S100A9 (S100 calcium binding protein A9)
- SF3B2 (splicing factor 3b subunit 2)
- IFI6 (interferon alpha inducible protein 6)
- RPL34 (ribosomal protein L34)
- KDM5B (lysine demethylase 5B)
- PDIA3 (protein disulfide isomerase family A member 3)
- JUN (Jun proto-oncogene, AP-1 transcription factor subunit)
- BASP1 (brain abundant membrane attached signal protein 1)
- NAP1L1 (nucleosome assembly protein 1 like 1)
- CENPF (centromere protein F)
- LPP (LIM domain containing preferred translocation partner in lipoma)
- NCOA7 (nuclear receptor coactivator 7)
- JMJD1C (jumonji domain containing 1C)
- FAM162A (family with sequence similarity 162 member A)
- BPTF (bromodomain PHD finger transcription factor)

Set: (S)-Crizotinib_SNU-423
(S)-Crizotinib perturbation in SNU-423 cell line (Tahoe Therapeutics)
